# benzethonium chloride

Organism: Homo sapiens
Source: DSigDB
Evidence: expression signature from Connectivity Map microarrays

Down in HL60 cells (36):
- SLC2A1 (solute carrier family 2 member 1)
- ADRB2 (adrenoceptor beta 2)
- RLF (RLF zinc finger)
- FBXO16 (F-box protein 16)
- TAF15 (TATA-box binding protein associated factor 15)
- CD69 (CD69 molecule)
- CCL3L3 (C-C motif chemokine ligand 3 like 3)
- BNIP3 (BCL2 interacting protein 3)
- RGS16 (regulator of G protein signaling 16)
- ATF3 (activating transcription factor 3)
- P4HA1 (prolyl 4-hydroxylase subunit alpha 1)
- HILPDA (hypoxia inducible lipid droplet associated)
- SLC6A10P (solute carrier family 6 member 10, pseudogene)
- SLC2A5 (solute carrier family 2 member 5)
- SLC16A3 (solute carrier family 16 member 3)
- NDRG1 (N-myc downstream regulated 1)
- HCAR3 (hydroxycarboxylic acid receptor 3)
- SLC6A8 (solute carrier family 6 member 8)
- RGS1 (regulator of G protein signaling 1)
- CD300A (CD300a molecule)
- CXCL8 (C-X-C motif chemokine ligand 8)
- CCL3 (C-C motif chemokine ligand 3)
- CCL3L1 (C-C motif chemokine ligand 3 like 1)
- SLC2A3 (solute carrier family 2 member 3)
- PLIN2 (perilipin 2)
- EGR1 (early growth response 1)
- PPP3R1 (protein phosphatase 3 regulatory subunit B, alpha)
- ADM (adrenomedullin)
- TMEM45A (transmembrane protein 45A)
- STC2 (stanniocalcin 2)
- ZNF395 (zinc finger protein 395)
- ENO2 (enolase 2)
- FN1 (fibronectin 1)
- JUN (Jun proto-oncogene, AP-1 transcription factor subunit)
- TBC1D30 (TBC1 domain family member 30)
- MAFF (MAF bZIP transcription factor F)

Up in HL60 cells (14):
H2AC6 MT1X MT2A PDE4B MT1E KLHL24 MT1F MT1G H1-2 VAMP4 CTH CCNG2 MT1H PELI2

Down in MCF7 cells (3):
- CDC25A (cell division cycle 25A)
- RBM14 (RNA binding motif protein 14)
- ZC3HAV1 (zinc finger CCCH-type containing, antiviral 1)

Up in MCF7 cells (43):
ASNS, ATF3, BCL6, BHLHE40, CCNG2, CD55, CHAC1, DDIT3, DDIT4, DUSP4, EGR1, GDF15, GRB10, HBP1, HERPUD1, HMGCS1, IER3, INHBE, INSIG1, KLHL24, LPIN1, MAFF, MIR612, MT1F, MT1G,
MT1H, MT1HL1, MT1X, MT2A, NEAT1, NFIL3, NUPR1, PCK2, PHLDA1, PMAIP1, SCD, SLC7A11, TRIB3, TRIM2, TSC22D3, TXNIP, VEGFA, ZNF165
